Organism: Homo sapiens
Source: Enrichr library LINCS L1000 Chem Pert
Set type: genes differentially expressed after treatment with a drug or compound
Resource: https://clue.io/

Up-regulated or higher (92):
- PLSCR2 (phospholipid scramblase 2)
- ABCA1 (ATP binding cassette subfamily A member 1)
- SSTR3 (somatostatin receptor 3)
- USP22 (ubiquitin specific peptidase 22)
- PHGDH (phosphoglycerate dehydrogenase)
- PKLR (pyruvate kinase L/R)
- TGM2 (transglutaminase 2)
- CEP97 (centrosomal protein 97)
- PLXDC1 (plexin domain containing 1)
- NPBWR2 (neuropeptides B and W receptor 2)
- ANXA7 (annexin A7)
- CRBN (cereblon)
- BIN1 (bridging integrator 1)
- RPAP1 (RNA polymerase II associated protein 1)
- AQP1 (aquaporin 1 (Colton blood group))
- IGHM (immunoglobulin heavy constant mu)
- AMZ2 (archaelysin family metallopeptidase 2)
- PTPRJ (protein tyrosine phosphatase receptor type J)
- KANSL1L (KAT8 regulatory NSL complex subunit 1 like)
- PTK2B (protein tyrosine kinase 2 beta)
- RREB1 (ras responsive element binding protein 1)
- NRF1 (nuclear respiratory factor 1)
- KCNK15 (potassium two pore domain channel subfamily K member 15)
- BNC2 (basonuclin zinc finger protein 2)
- WNT7A (Wnt family member 7A)
- SLC30A10 (solute carrier family 30 member 10)
- APBB2 (amyloid beta precursor protein binding family B member 2)
- LOC100170939
- NOC2L (NOC2 like nucleolar associated transcriptional repressor)
- POLD4 (DNA polymerase delta 4, accessory subunit)
- PPP1R14B (protein phosphatase 1 regulatory inhibitor subunit 14B)
- EOLA1 (endothelium and lymphocyte associated ASCH domain 1)
- UTP14A (UTP14A small subunit processome component)
- FKBP1A (FKBP prolyl isomerase 1A)
- BMP3 (bone morphogenetic protein 3)
- DHFR (dihydrofolate reductase)
- RFX1 (regulatory factor X1)
- RNASEH2A (ribonuclease H2 subunit A)
- COIL (coilin)
- COL4A3 (collagen type IV alpha 3 chain)
- CASKIN2 (CASK interacting protein 2)
- VAMP2 (vesicle associated membrane protein 2)
- LOXL1 (lysyl oxidase like 1)
- AMIGO2 (adhesion molecule with Ig like domain 2)
- BCLAF1 (BCL2 associated transcription factor 1)
- ITGB5 (integrin subunit beta 5)
- EP300 (EP300 lysine acetyltransferase)
- EPS8 (EGFR pathway substrate 8, signaling adaptor)
- ALDH3A1 (aldehyde dehydrogenase 3 family member A1)
- ANKRD12 (ankyrin repeat domain 12)
- SLC3A2 (solute carrier family 3 member 2)
- AAGAB (alpha and gamma adaptin binding protein)
- PTMA (prothymosin alpha)
- ALDOB (aldolase, fructose-bisphosphate B)
- SYNGR3 (synaptogyrin 3)
- CD81 (CD81 molecule)
- CCKAR (cholecystokinin A receptor)
- TMEM258 (transmembrane protein 258)
- PLXNA1 (plexin A1)
- ING1 (inhibitor of growth family member 1)
- PPP2R5D (protein phosphatase 2 regulatory subunit B'delta)
- SMC1A (structural maintenance of chromosomes 1A)
- HSP90B1 (heat shock protein 90 beta family member 1)
- C2orf68 (chromosome 2 open reading frame 68)
- WSB2 (WD repeat and SOCS box containing 2)
- CYP1A2 (cytochrome P450 family 1 subfamily A member 2)
- KNL1 (kinetochore scaffold 1)
- CLN3 (CLN3 lysosomal/endosomal transmembrane protein, battenin)
- ERLIN1 (ER lipid raft associated 1)
- TJAP1 (tight junction associated protein 1)
- TRPM3 (transient receptor potential cation channel subfamily M member 3)
- RFC5 (replication factor C subunit 5)
- PODXL (podocalyxin like)
- SIKE1 (suppressor of IKBKE 1)
- SH3BP5 (SH3 domain binding protein 5)
- ERGIC3 (ERGIC and golgi 3)
- CDHR1 (cadherin related family member 1)
- RPL18 (ribosomal protein L18)
- AASS (aminoadipate-semialdehyde synthase)
- EDA2R (ectodysplasin A2 receptor)
- ZNF586 (zinc finger protein 586)
- HSPH1 (heat shock protein family H (Hsp110) member 1)
- BSPRY (B-box and SPRY domain containing)
- INF2 (inverted formin 2)
- RFPL2 (ret finger protein like 2)
- PMP22 (peripheral myelin protein 22)
- SLC29A1 (solute carrier family 29 member 1 (Augustine blood group))
- NQO2 (N-ribosyldihydronicotinamide:quinone dehydrogenase 2)
- SRPK3 (SRSF protein kinase 3)
- NEU2 (neuraminidase 2)
- PLP1 (proteolipid protein 1)
- DICER1 (dicer 1, ribonuclease III)

Down-regulated or lower (38):
- AAK1 (AP2 associated kinase 1)
- ABHD2 (abhydrolase domain containing 2, acylglycerol lipase)
- ACTL8 (actin like 8)
- AFM (afamin)
- AMBN (ameloblastin)
- ARHGAP33 (Rho GTPase activating protein 33)
- ARMCX6 (armadillo repeat containing X-linked 6)
- ASGR2 (asialoglycoprotein receptor 2)
- ATF4 (activating transcription factor 4)
- ATP6V0A2 (ATPase H+ transporting V0 subunit a2)
- BMP7 (bone morphogenetic protein 7)
- BMP8B (bone morphogenetic protein 8b)
- C2 (complement C2)
- C6orf62 (chromosome 6 open reading frame 62)
- CCDC33 (coiled-coil domain containing 33)
- CCKBR (cholecystokinin B receptor)
- CEP135 (centrosomal protein 135)
- CHKA (choline kinase alpha)
- CHRD (chordin)
- CSGALNACT2 (chondroitin sulfate N-acetylgalactosaminyltransferase 2)
- DCAF8 (DDB1 and CUL4 associated factor 8)
- DNTTIP2 (deoxynucleotidyltransferase terminal interacting protein 2)
- EDNRB (endothelin receptor type B)
- EIF4B (eukaryotic translation initiation factor 4B)
- GAPDH (glyceraldehyde-3-phosphate dehydrogenase)
- GDPD5 (glycerophosphodiester phosphodiesterase domain containing 5)
- GTF2E2 (general transcription factor IIE subunit 2)
- HTR3A (5-hydroxytryptamine receptor 3A)
- KIR3DX1 (killer cell immunoglobulin like receptor, three Ig domains X1 (pseudogene))
- LAMP5 (lysosome associated membrane protein 5)
- NUS1P3 (NUS1 pseudogene 3)
- PPID (peptidylprolyl isomerase D)
- PSMA7 (proteasome 20S subunit alpha 7)
- RECK (reversion inducing cysteine rich protein with kazal motifs)
- RETREG2 (reticulophagy regulator family member 2)
- SHTN1 (shootin 1)
- TP53BP1 (tumor protein p53 binding protein 1)
- ZNF821 (zinc finger protein 821)

Gene set: CPC008 HCC515 6H-ncgc00182361-01-10.0
